Profiles Restoration Bap1 Deficient GSE97224 2
Homo sapiens, Enrichr library RNAseq Automatic GEO Signatures Human

Study: GSE97224
Set type: genes differentially expressed between conditions of a GEO RNA-seq study

Up-regulated or higher (250):
ABCA2, ADARB1, ADCY1, AGRN, AMOTL2, ANO6, APP, ARSK, ASF1B, ATAD2, ATP6V0A4, B4GALNT3, BIRC5, BRI3BP, BRIP1, C12orf57, C1orf198, CADM1, CALM2, CALU, CAP2, CARHSP1, CCN2, CCNE2, CD46,
CDC45, CDC6, CDCA5, CDH19, CDH4, CENPU, CERK, CHAF1A, CHAF1B, CHST3, CHTF18, CLSPN, CLSTN1, COL18A1, COL19A1, COLGALT1, CREB3L2, CRIM1, CRLF1, CSE1L, CSPG4, CSPG5, DAG1, DEGS1, DHCR24,
DHFR, DIAPH1, DIAPH3, DNAJC9, DNMT1, DONSON, DPYSL2, DSTN, DTL, E2F1, E2F2, ECE1, EDEM1, EEF1B2, EIF2AK4, ELOVL5, EMP2, ENTPD6, ERBB3, ESPL1, ESYT2, EXO1, EZH2, FADS1, FAM111B,
FAM20C, FANCD2, FAT1, FBXO7, FEN1, FGFR3, FKBP9, FLRT2, FUBP1, GAS7, GJC1, GPC1, GPR37, GRAMD4, HSPA5, HSPG2, HTRA1, HYOU1, ICMT, IGFBP2, ILDR2, IQGAP2, IQGAP3, IRS1, ITGA6,
ITGB5, JPT2, KDELR3, KIF1A, KIF26A, KIF26B, KIFC1, KITLG, LAMA4, LAMC1, LIMA1, LIMD1, LMAN1, LPCAT1, LRP1, LRP8, LRRC75A, LTBP1, LYPD6, MAML3, MAN2A2, MANEAL, MANF, MATK, MATN2,
MCAM, MCM10, MCM2, MCM3, MCM4, MCM7, MEGF8, MGAT5, MKI67, MPZL1, MTHFD1L, MYBL1, MYLK, MYO19, NCAPD3, NCAPG2, NCAPH2, NEDD9, NEMP1, NETO2, NEURL1B, NOMO2, NRBP2, NRCAM, NT5E,
NUP210, OSBP2, P4HB, PAQR4, PCNA, PCSK6, PDIA4, PDLIM1, PDZRN3, PI4K2B, PKMYT1, PLOD3, PLXND1, POFUT1, PPP2R2C, PRLR, PTMA, PTPRF, PTPRM, PYGB, RAD51, RECQL4, REEP1, RETREG1, RFC2,
RFC5, ROCK2, RPL11, RPL12, RPL21, RPL26, RPL3, RPL30, RPL31, RPL36, RPL36A, RPL37A, RPL38, RPL41, RPL7A, RPL8, RPL9P8, RPS10, RPS15A, RPS17, RPS18, RPS27, RPS6, RRM1, RRM2,
RTN3, RYR2, SAMHD1, SDC1, SEC61A1, SIPA1L1, SKP2, SLC17A5, SLC20A1, SLC29A1, SLC37A4, SLIT3, SNHG32, SORL1, SOX8, SPOCK1, SPTBN2, SQLE, STEAP3, STXBP6, SUPT16H, TACC3, TAGLN2, TCF19, TECPR2,
TFDP1, TGOLN2, TK1, TLE1, TMED2, TMEM106C, TMEM50B, TONSL, TPM4, TRIP13, TSC22D1, TUBB2A, TXNDC5, TYMS, UBE2T, UHRF1, USP1, VKORC1L1, VLDLR, VOPP1, VTN, WDR76, WDR90, XYLT1, ZNF367

Down-regulated or lower (250):
AARS1, AASS, ACADSB, ACP5, ACSL1, ADD3, AHCYL2, AKT3, ANTXR1, ANXA2, ANXA5, APC, APOE, ARHGAP24, ARHGAP32, ARHGAP42, ASNS, ATG4C, ATP10D, ATP11C, ATP1A1, ATP6V0A1, ATXN1, ATXN7L3B, BAZ2B,
BCAN, BIRC7, BMF, BNIP3L, C11orf96, C1QTNF3, C1QTNF6, C21orf91, CALD1, CARS1, CAV1, CCND1, CCSER1, CD63, CD68, CDH1, CDH7, CHST9, CHSY3, CIPC, CKMT2, CRISPLD1, CRTAC1, CRYL1, CSTB,
CTSZ, DAB2, DCT, DDX60L, DIPK1A, DMXL2, DOK5, DROSHA, DTNA, ECI2, EDNRB, EML1, EMP1, EPB41L5, ETS1, ETS2, ETV4, EVL, FAH, FAM13A, FAM184A, FARP1, FAT4, FBXO32, FN1,
FRMD3, FSTL1, FTH1, FTL, GAPDHS, GARS1, GGH, GJA3, GLMP, GM2A, GMPR, GNAI1, GPNMB, GPRIN3, GRB10, GRK3, GYPC, HADHB, HDAC9, HIBCH, HLA-DMA, HMOX1, HSD17B14, HYCC1, IDH1,
IFT57, IGSF11, IL33, ITPKB, JUP, KCNJ13, KDM5B, KIAA1191, KIF21A, KIF3A, KIF3C, KLF12, KLHDC8B, KLHL5, KREMEN1, LAPTM4B, LIN7A, LONRF2, LRRC39, LTBP2, MAML2, MAP3K12, MAP3K5, MAPK10, MARS1,
MEGF9, MET, MICAL1, MINDY2, MREG, MTURN, MTUS1, MYO1B, MYO1D, NANOS1, NAP1L3, NARS2, NCALD, NPC2, NQO1, NRG3, NUPR1, OCA2, OLFM1, OSTM1, PCDH7, PCK2, PDE3A, PDE3B, PELI2,
PFKM, PGM1, PHC1, PIK3C2A, PIP4P2, PKIA, PLEKHA2, PLEKHA8, PLEKHH1, PLN, PLXNC1, PMEL, POLR3G, PPP1R12B, PPP2R5A, PRCP, QPRT, RAB27A, RAB2B, RAB7A, RAP2B, RAPGEF4, RHOQ, RNF144B, RNF19A,
RNLS, ROBO1, ROBO2, RTN4RL1, SARS1, SAT1, SCPEP1, SDCBP, SEMA6A, SEMA6D, SERTAD2, SESN3, SESTD1, SEZ6L2, SGK1, SH3PXD2A, SLC24A5, SLC39A6, SLC3A2, SLC45A2, SLC7A11, SLC7A5, SMS, SNAI2, SNAP23,
SNCA, SQSTM1, ST3GAL5, ST7, STK32A, STK39, STOM, STXBP1, STXBP5, STXBP5L, TACC1, TARS1, TBC1D7, TCN2, TDRD3, TEAD2, TET1, TGM2, TLR4, TMEM59, TMEM67, TMT1A, TPD52, TRIB1, TRIB2,
TRIB3, TRIM16, TRIM16L, TRIM63, TRPM1, TSPAN10, TSPAN6, TTC7B, TTC8, TUBA1A, TUBB4A, TUSC3, TYR, TYRP1, UBE2H, UBL3, USP54, VAT1, WASF3, WBP2, WDR17, YARS1, ZFAND5, ZNF106, ZPLD1
